# Praziquantel-1200 mg/kg in CMC-Rat-Liver-5d

Organism: Rattus norvegicus
Source: Enrichr library DrugMatrix
Set type: genes differentially expressed in rat or human cells and tissues after a compound
Resource: https://ntp.niehs.nih.gov/drugmatrix/

Up-regulated or higher (300):
Selenof, Calm2, Psmb7, Cdo1, Mtch2, Cks1b, Serpina10, RGD1565157, P4hb, Kti12, Hsbp1, C18h18orf32, Pcca, Cidea, Ivns1abp, Sod2, Cpped1, Slco1a1, Abcc2, Akr1c14, Cops9, Aox1, Atp6v1h, Cbr4, Sar1b,
Nlrp6, Mrps24, Pgrmc1, Nherf1, Rex1bd, Btf3, Cp, Pfdn5, Atp5mc2, Psma5, Rad23b, Sult2a1, Txn1, Rnf5, Nme3, Cldn3, Plin3, Tmem126a, Abcb11, Rcl1, Mgst1, Dstn, Ube2b, Tmem97, Usp3,
Lyve1, Retreg1, Mrps23, Lurap1l, Slc22a18, Gk, Psma4, Nudt4, Pgam1, Dohh, Stradb, Acsl3, Cmpk1, Apoa2, Slc39a4, Rab5if, Nit2, Cebpa, Pawr, Copz2, Maob, Psme1, Ostf1, Sult1b1, Mrps12,
Manba, Dhrs3, Comt, Hmox1, Timm23, Psmb3, Tcea3, Gstm1, Gsta3, Selenop, Babam2, Cdc50a, Csad, C9h2orf69, Slc40a1, Gclm, Zfand6, Chpt1, Atp5pb, Rida, Sec11a, Timcc, Dnajc15, Yipf1, Sc5d, Vmp1,
Rheb, Ldhd, Cept1, Bkgd, Tprg1l, Cyb5a, Irak1, Sec11c, Psmd5, Dynll2, Ebpl, Atosa, Cd63, St3gal6, Trappc6a, Ddc, Ndufb8, Myh9, Herpud1, Gsr, Echdc2, Rnf139, Fmo5, Dhrs1, Enc1,
Tmed2, Auh, Gsta2, Hnrnpk, Hspb8, Nit1, Rab11a, Polg2, Polr2g, C4bpa, Dmac1, Atp5po, Cdc42, Gda, Mal2, Tram1, Ctsc, Mrpl28, Lamtor1, Eif2s1, Zfyve21, Psmc1, Mrpl17, Tbce, Tmem205,
Abcb6, Psmc4, Glyatl2, Snx5, Ube2l6, Uxt, Psma2, Ugp2, Hoga1, Furin, Msmo1, Psma1, Srsf5, Tmem14c, Ctsd, Egln1, Lactb2, Cyp7a1, Galnt11, Rpl10a, Ptgr1, Npm1, Pbld1, Plbd2, Oas1k,
Eif2s2, Tbca, Erlin1, Cisd1, Psma6, Ltap1, G3bp2, Rpsa, Use1, Grpel1, Zwint, Bola3, Krcc1, Akr1d1, Dhtkd1, Prdx1, Psmd11, Srsf11, Sdhd, Dram2, Hmgn3, Psmb2, Cyp3a23-3a1, Entpd4, Dio1,
Hrg, Sod1, Hmgcr, Ephx1, Pon1, Cmc1, Il1rap, Idi1, Tm4sf4, Eci3, Acsl4, Ethe1, Orm1, Bsg, Trap1, S100a16, Cd14, Pgcka1, Cycs, Prdx2, Mrpl53, Naxd, Rexo2, Sccpdh, Stt3b,
Ndfip1, Adi1, Reep6, Tmem9b, Usp5, Degs1, Vps29, Hspe1, Mrpl14, Sec22b, Fdft1, Rnls, Nqo1, Hsd17b2, Ugdh, Vdac2, Rps20, Apoa5, Dsp, Cd302, Mrps33, Nek7, UGT1A6, Canx, Cpb2,
Akr7a3, Hprt1, RGD1565889, Lamp1, Pfdn1, Rbis, Tspan12, Pold4, Gdi2, Atp6ap2, Thnsl2, Bckdhb, Ak3, Mbl1, Gamt, Cyp2c6, Nubp1, Slc2a2, Cavin3, RGD1564906, Tmt1a, Rpl6, Cyp3a18, C4bpb, Wbp2,
Ranbp9, Bri3, Hebp1, Nme2, Clu, Gstt3, CES5, Emc10, Pef1, Gpx2, Rps19, Ei24, Etf1, Ndufa5, Rbp1, Crem, Selenbp1, Ugt2b15, Hexa, Slc38a2, Apoa1, Rps10, Epcam, Fbxl5

Down-regulated or lower (300):
Aadat, Abcc6, Abhd2, Abhd8, Abtb2, Acaa2, Acadl, Acadm, Acat1, Acly, Acox1, Acp2, Acsl1, Acta2, Acy1, Adh1c, Adhfe1, Adora3, Adtrp, Ahcy, Akr1a1, Akt1, Alad, Alas2, Alb,
Aldh3a2, Aldh6a1, Amacr, Amfr, Ang, Ankrd13c, Apcs, Apoc1, Asgr2, Asic3, Atf3, Atp2b1, Atp5f1a, Avpr1a, Baat, Bach1, Banf1, Btg2, C13h1orf115, C1qa, C1qb, C1qc, C1s, C3, Ca3,
Capn15, Carhsp1, Cbs, Ccl6, Cd74, Cdc5l, Cdh17, Cela1, Chst10, Cideb, Cisd3, Cope, Cox7b, Cpt1a, Creld2, Crot, Csrp1, Cth, Cxcl12, Cyp1a2, Cyp2c11, Cyp2c22, Cyp2e1, Cyp2f4, Cyp4f6,
Cyp51, Dapk1, Decr1, Depp1, Dgat2, Dnase1l3, Dusp2, Eef1b2, Eef2, Ehhadh, Eif4a1, Ephx2, Etfb, F10, Faap24, Fabp1, Fabp7, Fads2, Fasn, Fbp1, Fbxo9, Fcgrt, Fcna, Fetub, Fgb,
Fh, Flna, Fos, Fth1, G0s2, G6pc1, Gabarap, Gbe1, Gc, Gch1, Gchfr, Gck, Gckr, Ghdc, Gjb1, Glod5, Gls2, Glul, Gnmt, Gspt1, H1f0, Haao, Hacl1, Hadh, Hadhb,
Hal, Hao2, Hibadh, Hmga2, Hmgcs1, Hmgn1, Hp, Hsd17b10, Hsd17b6, HSD3B, Hspa5, Hspa8, Ibsp, Icam1, Id2, Id3, Igfbp3, Inhbe, Insig2, Isca2, Itih3, Itih4, Ivd, Jchain, Jun,
Kank1, Kcna2, Khk, Klf6, Klkb1, Kynu, Lamp2, Larp4b, Lcat, Ldha, Ldhal1, Lipc, Lman1, LOC120101643, LOC120102456, LOC679725, Lrp1, Ltbp4, Macrod1, Manf, Map2k5, Mapk6, Marchf6, Med1, Mgat3,
Mgat4b, Mmp2, Mogs, Mpst, Mrps30, Mtarc1, Mtarc2, Mvd, Napa, Ndufa3, Ndufb10, Ndufb5, Ndufb7, Ndufv2, Nfe2l2, Nfib, Nlgn2, Nme1, Nptxr, Nrep, Nsdhl, Oaf, Osgin1, Pabir1, Pah,
Papss2, Pccb, Pdk4, Pecr, Pemt, Perp, Pfkfb1, Pgap6, Phlda3, Pigr, Pklr, Plpp3, Popdc2, Ppp1r3c, Prkd3, Proc, Prodh1, Prodh2, Prph, Psmb10, Pts, Pxmp2, Raly, Rarres2, Rdh7,
Reln, Retsat, RGD1561181, Rmnd5a, Rnase4, Rpl10, Rpl23, Rpl29, Rpl32, Rpl39, Rps11, Rps15, Rps17, Rps3a, Rps5, RT1-Da, Scn4a, Sdc2, Sdhb, Sephs2, Serpina11, Serpina3c, Serpina3m, Serpina3n, Serpind1,
Serping1, Serpini2, Sert1, Shmt2, Slc10a1, Slc22a7, Slc25a30, Slc34a2, Slc38a3, Slco2b1, Slpi, Smad5, Smim14, Smpd1, Snw1, Son, Sparc, Spp2, Srd5a1, Stac3, Sult1a1, SULT1C1, Sult1e1, Sypl1, Tacr1,
Tagln2, Tcp1, Timm8a1, Tln2, Tmbim6, Tmem135, Tmem150a, Tmem256, Tpt1, Tsc22d1, Tsku, Tst, Ttn, Tyrobp, Upb1, Uqcrh, Urah, Urod, Vegfa, Vps51, Vtn, Wbp1l, Wfdc2, Ypel3, Zfp36l1
